# CRCGN011_HEPG2_24H:O08

Organism: Homo sapiens
Source: Harmonizome dataset Carcinogenome Chemical Perturbation Carcinogenicity Signatures
Set type: small molecule perturbation
Association: gene-small molecule perturbation associations by differential expression of gene following small molecule perturbation
Measurement: gene expression by L1000 assay

oxytetracycline.hcl 20.0 um perturbation at 24 h in HEPG2 (Carcinogenome)

Increased expression (63):
HERC6, NOTCH1, MTHFD2, EIF4EBP1, DDIT4, PCK2, NUDT9, SLC25A14, DYNLT3, AMDHD2, TRIB3, ADGRG1, RRAGA, IFIT1, H2BC12, RRS1, TIAM1, JADE2, NMU, SPECC1L, ADGRE5, ISG15, GPER1, PMM2, XPOT,
IFI6, CDH5, IFI44L, CHEK2, GARRE1, PLSCR3, ASNS, SULT4A1, USP18, OAS2, TIE1, SLC27A3, PPIE, ENY2, DDX60, OAS3, IFIT3, PCDH12, RIGI, RAI14, TJP1, COPS5, BAMBI, RSAD2, DDX50,
KDR, EFL1, CCP110, SARS1, FOXJ2, SPRY4, TBXA2R, PRAME, MX1, ARAP3, CEBPD, HABP2, TMEM204

Decreased expression (30):
CDC20, PCNA, KDM3A, TCTN1, TLCD3A, CNDP2, UGDH, GRWD1, ZMIZ1, ADI1, DHRS7, PKIG, ALDOC, IFRD2, KIF14, ABTB2, DCK, PGAM4, FDFT1, CCNB2, FADS2, HMGCR, ANKRD49, HLA-DMA, VILL,
LOC112694756, CTDP1, CTBS, MOB1A, SOAT2
